# BA-64-PX65_0.01uM

Organism: Homo sapiens
Source: Harmonizome dataset NIBR DRUG-seq U2OS MoA Box Gene Expression Profiles
Set type: drug perturbation
Association: gene-drug perturbation associations by differential expression of gene following drug perturbation
Measurement: gene expression by RNA-seq

Dose=0.01uM, Carnosine (Novartis, 439224)

Increased expression (13):
RPS21, CCT7, RPS29, UQCR10, RPL38, TMSB10, ATP5F1E, PSMB4, RPL35, RPL39, TMEM256, COX6B1, FAU

Decreased expression (2):
- PKM (pyruvate kinase M1/2)
- PPM1G (protein phosphatase, Mg2+/Mn2+ dependent 1G)

Link: https://pubchem.ncbi.nlm.nih.gov/compound/439224
